Organism: Homo sapiens
Source: Enrichr library RNAseq Automatic GEO Signatures Human
Set type: genes differentially expressed between conditions of a GEO RNA-seq study

Up-regulated or higher (249):
ABCC3, AC004980.7, AC016831.6, ACE2, ACHE, ACTL11P, ACTL7B, ADAM1A, ADGRF1, ADM2, AHRR, AKAP19, ALPG, ALPK3, ANKRD11, APOL1, AQP3, ARHGEF2, ARL14, ATF3, ATP10B, ATP2A1, ATP6V0A4, AVIL, B2M,
BICD1P1, BNIP5, C15orf62, C4A, CAPN5, CAPN8, CARS1, CASP7, CCL5, CD55, CD68, CD79B, CDKN2B, CEACAM1, CEACAM5, CEACAM6, CEACAM7, CELSR3, CEMIP, CFAP251, CHAC1, CHD2, CHST2, CILP2, CLIC5,
CMB9-22P13.1, CMPK2, COL16A1, COL7A1, CPEB2, CPT1B, CTH, CXCL10, CXCL8, CYP1A1, CYP1B1, CYP2D6, DDAH2, DDIT3, DDIT4, DDX60, DDX60L, DHX58, DNAH1, DNAH10, DNHD1, DOK3, DSG3, DSG4, DUSP5,
EID3, EMC6, EMP1, EPS8L1, EPSTI1, ERN1, ERV3-1, ESRP1, FCGBP, FER1L6, FGL2, FOXO1, GADD45A, GAPDHP14, GAREM1, GARIN4, GCNA, GCNT3, GJA5, GOLGA2, GPA33, GRM2, HABP4, HELZ2, HERC5,
HERC6, HKDC1, HMCN2, HS3ST1, HSH2D, HTATIP2, IFFO1, IFI27, IFI44, IFI44L, IFI6, IFIH1, IFIT1, IFIT2, IFIT3, IFNB1, IFRD1, IGFBP1, IGFBP3, IL20RB, IQCN, IRAK2, IRF7, IRF9, IRS2,
ISG15, ISG20, ITGA10, KIAA1217, KLF10, KLF2, KLF4, KLF6, KRT20, KRT7, KRTAP5-2, LAMA3, LAT2, LCN2, LCT, LGALS4, LIPH, LTA, LURAP1L, LY6G6C, MICAL2, MNMIP1, MROH2A, MUC12, MUC2,
MX1, MX2, MXD1, MYEOV, MYH14, MYH3, MYO15B, MYO7B, MYZAP, NCF2, NCOA7, NFKB2, NIBAN1, NOLC1, OAS1, OAS2, OAS3, OASL, OGFR, PADI1, PCK1, PCNX3, PCSK1N, PDK4, PDPK2P,
PDZK1IP1, PECAM1, PHLDB3, PI3, PKD1L3, PLSCR1, PMAIP1, POLD4, PPP1R15A, PRDM8, PRR15L, PSORS1C1, PTPRB, PTPRH, PTPRR, PYGM, REC8, RELB, RIGI, RSAD2, RSPH1, S100P, SACK1E, SAMD9, SAMD9L,
SAT1, SCN4A, SDCBP2, SDSL, SERPINB8, SERPINE2, SESN2, SETD7, SLC22A13, SLC7A11, SLCO2A1, SLCO2B1, SLFN5, SLIT1, SMAD3, SMG1P7, SNHG32, SPTBN5, ST3GAL4, STX12, SVIL, SZT2, TBC1D3L, TEP1, TGFA,
THBS1, THSD4, TM4SF1, TMEM45B, TMPRSS4, TNFRSF21, TNFSF15, TNXB, TPM4, TRIB3, TRIM29, TRIM56, TSC22D3, TSPAN8, TUFT1, TXNIP, VEGFA, WNK4, XAF1, XBP1, ZC3HAV1, ZDHHC11, ZNF554, ZZEF1

Down-regulated or lower (250):
ABCC4 ACADSB AIDA AKAP5 ALDH1A1 ALDH3A2 ALDH7A1 ANAPC5 ANKRD46 ANLN ANP32B ANP32E AP2B1 APBB2 ARHGAP11A ARHGEF26 ARL2BP ASAP1 ATP1B1 AURKA BARD1 BMAL2 BUB1 BUB1B BZW2
CACUL1 CBX5 CCNA2 CCNB1 CCND1 CCND2 CCNJ CCSAP CCT2 CD200 CDCA2 CDCA3 CDCA8 CDK2 CDK5RAP2 CDKN3 CENPI CENPN CENPW CFL2 CHIC1 CIT CKS1B CLU CMBL
CMSS1 CMTM7 CNN3 CPD CRKL CROT CRTAP CTNNB1 CTSV DDC DDIAS DEPDC1B DIAPH2 DICER1 DLGAP5 DNMT3B DSC3 E2F5 E2F7 EGR1 ELOVL5 EPB41L2 EPB41L4B FADS1 FAM81A
FERMT2 FH FOXM1 FRAS1 GAL3ST2 GAS2L3 GCSH GEMIN5 GGA2 GJA1 GLI2 GLO1 GNAL GOLM1 GPR63 GSTM3 GSTM4 GUCY1A1 H2AZ1 H2AZ2 HADH HIP1 HIPK1 HJURP HMGA2
HMGB1 HMGB2 HMGN2 HMGN3 HNRNPUL2 HOXA10 HOXA13 HPRT1 HS6ST2 HSP90AB1 ID2 IGF2BP3 IPO5 JCAD KBTBD6 KCTD14 KIF20A KIF22 KIF23 KIF2C KIF4A KIFC1 KITLG KLHL42 KPNA2
LAMC1 LAPTM4B LBR LDHA LDHB LMNB1 LRIG3 MCM10 MCM4 MCM6 MCUB MEST MID1 MIF MINDY2 MKI67 MPHOSPH9 MPZL2 MRPS27 MSN MTHFD1 MYH10 NAA50 NCAPD3 NCAPH
NDC1 NEK6 NMU NOTCH2 NRXN3 NSD2 NT5DC2 NUCKS1 NUP205 NUSAP1 ODAM ODC1 ODF2 OIP5 ORC1 PABPC4 PALM2AKAP2 PARP1 PARPBP PBK PEBP1 PGRMC1 PIF1 PIMREG PKP4
PLA2G4A PLCH1 POGLUT2 POLR3G PPM1H PPP2R1B PRC1 PRPS1 PRPS2 PRR11 PTBP3 PTDSS1 PTTG1 PXDN R3HDM1 RAB3B RAB8B RACGAP1 REEP3 RHOT1 RNF38 RPA1 RRM2 RRP1B S100A10
SACK1D SAMD4A SCD SEPHS1 SFXN1 SGO1 SH3BP4 SHCBP1 SKP2 SLC12A2 SLC16A9 SLC1A3 SLC7A8 SMTNL2 SPAG5 SPTLC3 STMN1 STRADB TAF9B TBC1D30 TBC1D4 TCP1 TGFBR3 TICRR TMEM106C
TMEM131L TMEM245 TMEM64 TMEM97 TMPO TMT1A TMT1B TNRC6A TOMM5 TP53INP1 TPD52L1 TPX2 TRABD2A TRIP13 TYMS UBE2C USP13 VSIG10 VSNL1 WDCP WDFY1 WSB2 YOD1 ZNF367 ZNF488

Gene set: Recurrently Amplified Grwd1 Rpl11 GSE124526 1
Study: GSE124526
